Organism: Homo sapiens
Source: Harmonizome dataset LINCS L1000 CMAP Signatures of Differentially Expressed Genes for Small Molecules
Set type: small molecule perturbation
Association: gene-small molecule associations by differential expression of gene following small molecule perturbation
Measurement: gene expression by L1000 assay

Increased expression (40):
- ABCC5 (ATP binding cassette subfamily C member 5)
- PAPSS2 (3'-phosphoadenosine 5'-phosphosulfate synthase 2)
- EPHX1 (epoxide hydrolase 1)
- NTS (neurotensin)
- LGALS3BP (galectin 3 binding protein)
- IGL (immunoglobulin lambda locus)
- LAMA3 (laminin subunit alpha 3)
- PROS1 (protein S)
- MUC5B (mucin 5B, oligomeric mucus/gel-forming)
- SELENBP1 (selenium binding protein 1)
- SLPI (secretory leukocyte peptidase inhibitor)
- SELENOP (selenoprotein P)
- TMEM47 (transmembrane protein 47)
- AQP3 (aquaporin 3 (Gill blood group))
- AKR1C2 (aldo-keto reductase family 1 member C2)
- RAP1GAP (RAP1 GTPase activating protein)
- CFD (complement factor D)
- CA12 (carbonic anhydrase 12)
- FGFR2 (fibroblast growth factor receptor 2)
- BAMBI (BMP and activin membrane bound inhibitor)
- ABCA8 (ATP binding cassette subfamily A member 8)
- TSKU (tsukushi, small leucine rich proteoglycan)
- ANK3 (ankyrin 3)
- TPD52L1 (TPD52 like 1)
- CLU (clusterin)
- AKR1C3 (aldo-keto reductase family 1 member C3)
- KCNJ2 (potassium inwardly rectifying channel subfamily J member 2)
- 1060P11.3
- FGG (fibrinogen gamma chain)
- AKR1C1 (aldo-keto reductase family 1 member C1)
- ADD3 (adducin 3)
- CEACAM6 (CEA cell adhesion molecule 6)
- CD44 (CD44 molecule (IN blood group))
- SLC12A2 (solute carrier family 12 member 2)
- FXYD3 (FXYD domain containing ion transport regulator 3)
- PTGS2 (prostaglandin-endoperoxide synthase 2)
- PDGFRA (platelet derived growth factor receptor alpha)
- TNFSF10 (TNF superfamily member 10)
- F13A1 (coagulation factor XIII A chain)
- LXN (latexin)

Decreased expression (21):
- ANXA3 (annexin A3)
- CCL2 (C-C motif chemokine ligand 2)
- CCN1 (cellular communication network factor 1)
- CFLAR (CASP8 and FADD like apoptosis regulator)
- COL5A1 (collagen type V alpha 1 chain)
- FOSL1 (FOS like 1, AP-1 transcription factor subunit)
- G0S2 (G0/G1 switch 2)
- GLIPR1 (GLI pathogenesis related 1)
- INHBA (inhibin subunit beta A)
- LGALS1 (galectin 1)
- LTF (lactotransferrin)
- NGRN (neugrin, neurite outgrowth associated)
- PHLDA1 (pleckstrin homology like domain family A member 1)
- PRPF4 (pre-mRNA splicing tri-snRNP complex factor PRPF4)
- PSPH (phosphoserine phosphatase)
- RAD23B (RAD23 nucleotide excision repair protein B)
- SERPINE1 (serpin family E member 1)
- SQLE (squalene epoxidase)
- THBS1 (thrombospondin 1)
- TPM1 (tropomyosin 1)
- UAP1 (UDP-N-acetylglucosamine pyrophosphorylase 1)

Gene set: BRD-K49328571_dasatinib_A549_24_h_0.04_um
